Organism: Homo sapiens
Source: CM4AI KOLF21J CRISPRi Gene Perturbation Atlas, Harmonizome

Up-regulated genes (284):
HTR3E, PCDHGA3, VPREB3, SERINC3, PRR22, TMEM145, PRSS53, ANKRD63, OVOL3, PGGT1B, EXO1, SPOCD1, NXPE2, SPINK4, IRX1, CEP112, LGALS12, B4GALNT1, ZNF28, TGM2, GCA, OTP, IFFO2, PGAM2, HNF1A,
EXOC6, VTCN1, NCCRP1, C1orf210, CERKL, OAZ3, KRT72, ADRA1D, CLDN5, GSTT4, ZBED6, TCAF2, SLC52A1, CFAP141, SMIM47, TGM1, SMCR8, SPMIP10, CYSRT1, LRG1, TMA7B, ZZZ3, RHOJ, CHRNB3, LOC124905976,
TMEM31, CNGB3, SLC13A5, CXCR2, ACOT12, ZNF184, RNF113B, ISL1, RTP1, SLC7A9, IL17B, CD226, DNAH2, SLC39A7, ARHGAP15, DDX18, SERF1A, BCOR, PCDHGA1, ASB10, OPRL1, SGPP2, RHCG, TMEM156, SBSN,
DMTN, TRAF3IP3, KPNA7, SERPINE3, OTUD7A, GAB3, PNOC, MS4A12, XK, ZNF268, MISP, USP26, HBB, LPAR5, SEL1L2, PLEK2, PADI4, CFAP45, CRYGN, AMER3, URAD, HCCS, FBXO17, RAG2, SMIM36,
EGF, EPHX1, DPRX, KIF19, VWF, LPA, AEBP1, VSX2, PI4KB, CNRIP1, CYP26C1, C5, LTBP2, IZUMO3, HTD2, TMEM233, SCARA5, CDCP1, ADAM7, MN1, HAX1, CSTA, SRRM5, HSPB6, CSAG3,
CLEC12A, LGALS14, OCM, ALDH8A1, TPPP3, C1orf87, CER1, LCNL1, NSUN7, ARFIP1, BUB1B-PAK6, ABI3BP, NEK4, SCN3B, TRIM17, SPMAP2L, SUPT16H, PTBP2, ITGBL1, SPRY4, MEIKIN, PNLIPRP2, DAZAP2, SPATC1, ARHGAP40,
TSSK6, SLC46A3, THAP2, L3HYPDH, ESAM, GFAP, IGSF23, ASB17, LGR5, ASTN2, GMNN, CHRNG, POM121L2, FOLR1, CLIC5, APOBEC4, DCTN3, ISG20, WDFY4, STARD6, TMDD1, CHTF8, C17orf113, WFDC13, ABHD1,
PNPO, MBOAT7, FZD3, BTNL8, CLEC2L, TIGIT, SERPINA11, TEX48, CNTLN, AFAP1L1, COL7A1, FBXO15, STAB1, CALR, FCER2, GNG14, ARG1, NIBAN3, GSDMA, GSG1, PLCD4, SAG, LMOD3, ALDOB, GATA6,
ABCC3, C1QL2, SHD, RASSF10, HIPK4, SPEM1, HMCN1, SH2D4B, GOLGA8S, NOTO, NWD2, CD48, MRPS17, SULT1A3, WDR41, DNAJC30, PTPRC, GPAT3, APOA1, REN, NINJ2, CLRN3, SLC35E1, CTSO, CDH22,
ZCCHC12, FCN3, SERPINB7, REM2, PIGZ, CFAP54, ANKRD7, GMEB1, PPY, TAS2R19, ACTR3C, HPR, GBX2, PLA2G4D, PIEZO1, RTL5, ADAMTS7, AGBL4, NANP, MTMR8, MRPL33, CITED1, UGT1A9, MRPL9, BSX,
SOX1, TMEM176B, MFSD6L, TMEM135, CILK1, FEM1C, MRGBP, ZNF804A, CCER2, SEMA3G, TBX3, VSIG10L2, EMCN, ABI3, TDRD7, FADS1, ASCC1, ERN2, CIDEA, UTS2R, ZNF695, FCER1G, SLC23A3, TMEM184C, MAP3K7CL,
ZNF491, ZNF324B, ARGFX, PHF13, BTNL9, SMIM5, SPMIP9, VAX2, NOS3

Silenced gene: FAIM
